Organism: Homo sapiens
Source: Enrichr library Sciplex Drug Perturbation Signatures 2025
Set type: genes differentially expressed after treatment with a drug or compound
Resource: https://jaspar.elixir.no/

Up-regulated or higher (499):
ABHD12, ABL2, ABR, ACOT7, ACTG1, ADAM17, ADAR, ADIPOR2, ADNP, ADPGK, AFG1L, AKIRIN1, ANK3, ANKRD11, ANKRD12, ANKRD17, ANKS1B, ANLN, APLP2, APRT, AREG, ARHGAP10, ARHGDIA, ARID3A, ARIH1,
ARMC9, ARMH3, ARTN, ATP2B1, ATP2B4, ATP6V0E1, ATXN7, AURKA, B4GALT1, BABAM2, BARD1, BASP1, BCAS1, BCL2L13, BICDL1, BIRC6, BMPR2, BRI3BP, BRK1, BRWD1, BSG, BUD23, CABLES1, CALM1, CALR,
CAMTA1, CAPN1, CAPZA2, CAPZB, CAV1, CCDC186, CCND1, CCT5, CD109, CD24, CDC42SE2, CDPF1, CDT1, CDV3, CEP95, CERS6, CHD4, CHST15, CHURC1, CLDN3, CLIC4, CLSTN1, CLU, COG4, COX10,
CRACDL, CSDE1, CSNK1A1, CTBP2, CTSD, DCAF6, DEK, DGKH, DIAPH1, DLC1, DNAJC1, DSTN, DSTYK, DUSP16, DYM, DYNC2I2, EEA1, EEIG1, EFCAB14, EFNA5, EGR1, EHBP1, EID1, EIF2AK2, EIF2B2,
EIF4G2, ELOF1, ELOVL2, ENO1, ENSA, ERBB3, ERGIC1, ERI3, ESRRA, ESYT2, ETFA, ETNK1, EXD3, EXOSC6, EZH2, FAM168B, FAM234A, FARP1, FBXL20, FHIT, FLNA, FN1, FNBP1, FNBP1L, FNDC3B,
FOXN3, FOXO3, FOXP1, FTH1, FTSJ3, FUBP1, FXYD3, FZR1, G3BP1, GALNT10, GART, GATA3, GDI2, GFRA1, GK5, GLI3, GNB2, GPATCH2, GPBP1L1, GPRC5A, GREB1, GTF3A, H3-3B, HACL2, HELZ2,
HERC4, HIP1, HIPK2, HMCN1, HMGN1, HNRNPC, HNRNPF, HNRNPR, HRNR, HS3ST3A1, HSPB1, IDS, IFI27, IFI6, IGFBP5, IGSF1, IKZF2, ILRUN, IQCJ-SCHIP1, ISG20L2, ITGB5, ITSN2, IWS1, JAK1, JUP,
KANSL1, KCMF1, KCNK1, KCNK6, KDM5B, KIAA1217, KIDINS220, KIF14, KLF7, KLHDC10, KLHDC3, KMT2A, KMT5B, KRT19, KRT8, KYNU, LAMP1, LARP1, LARP1B, LARP4, LARP4B, LCOR, LGALS3, LIMD1, LOC102724023,
LOC112694756, LRCH1, LRP11, LRPPRC, LRRC58, LY6E, MACROD1, MAN1A2, MAP3K11, MAP3K3, MAP4, MAP7, MAP7D3, MAPK6, MAPKAPK2, MARCHF7, MARK3, MB21D2, MBTD1, MDM2, MED4, METTL16, MLEC, MLLT10, MLPH,
MLXIP, MPG, MPP2, MRPL13, MRPS18B, MTHFR, MUC1, MXD4, MYADM, MYB, MYH9, MYL12B, NAA38, NALF1, NAP1L1, NBPF15, NCBP1, NCKAP1, NDUFB9, NEDD9, NFE2L1, NFE2L2, NFX1, NIPSNAP1, NMD3,
NOP58, NOS1AP, NPC1, NR2C2, NR3C1, NRF1, NRG3, NT5C2, NUCKS1, NUP153, NUP155, NUP160, NUP188, NUP35, OAS3, OGA, OSBPL2, PA2G4, PABPC1, PAN3, PAPSS2, PARK7, PCDHB16, PCNX4, PCSK6,
PDXDC1, PDZD8, PHACTR2, PHACTR4, PHYKPL, PIP5K1A, PKN2, PLCH1, PLD3, PLIN3, PLIN4, POGZ, POLG2, POLK, POLR2B, POMT2, PPA1, PPDPF, PPM1D, PPP2CA, PPP2R2A, PPP2R3A, PPP6R2, PPP6R3, PRKDC,
PRPF8, PRR11, PRRC2B, PSMA1, PSMB4, PSMD5, PSMF1, PTGES2, PTK2, PTMA, PTPRA, PTPRF, PTPRG, PTPRN2, PTTG1IP, PURB, RAB10, RAB11FIP1, RAB2A, RAB31, RAB33B, RABGAP1, RABGAP1L, RAPGEFL1, RASSF3,
RASSF8, RB1CC1, RBBP6, RBM3, RBM39, RERE, RET, REV1, REV3L, RHBDD3, RHOC, RHPN2, RLF, RNASE3, RNF10, RPL13A, RPL15, RPL18, RPL18A, RPL19, RPL27A, RPL28, RPL29, RPL3, RPL30,
RPL32, RPL37A, RPL8, RPLP0, RPRD2, RPS11, RPS15, RPS15A, RPS17, RPS2, RPS27, RPS5, RPS6KA3, RPS9, RRBP1, RSL1D1, RSRC1, RTN4, S100A11, SACK1B, SAPCD2, SCAF11, SCD, SCFD1, SDC4,
SEC31A, SEMA3C, SERINC5, SET, SH3BP5, SHC1, SINHCAF, SIPA1L3, SLC20A2, SLC2A13, SLC30A5, SLC31A1, SLC35B2, SLC38A1, SLC38A2, SLC39A6, SLC4A2, SLC7A1, SLC7A2, SLC9A2, SLC9A8, SMC6, SMG1, SMIM14, SMYD3,
SNX29, SNX6, SOS1, SOX4, SP3, SPATS2, SPDEF, SPINT2, SPNS1, SPOPL, SPPL2A, SPRED2, SPTSSB, SQLE, SSB, SSH2, ST8SIA4, STAT1, STAU1, STC1, STK40, STXBP5, STYXL1, SULF2, SYDE2,
SYNGR2, SYTL2, TAC4, TAGLN2, TAOK3, TAPBP, TAX1BP1, TBC1D22A, TBC1D5, TENT2, TET1, TFF1, TFF3, THADA, THRAP3, TIAM1, TMBIM6, TMED10, TMEM150C, TMEM245, TMOD3, TMSB10, TOB1, TOP1, TPI1,
TPM4, TPX2, TRIM37, TRIP12, TRPC4AP, TSR1, TTC27, TTLL10, TUBGCP2, TUFM, TUFT1, TXNIP, UBE2D2, UBE2H, UBE2R2, UBE3C, UBL3, UGDH, USP15, USP22, USP24, USP36, VCL, VMP1, WASF2,
WDR20, WDR26, WWC3, WWOX, WWP1, XPR1, XRCC5, YWHAB, YWHAG, YWHAZ, YY1, ZBTB7A, ZC3H13, ZCCHC7, ZER1, ZFAND3, ZFYVE16, ZMYND8, ZNF106, ZNF217, ZNF609, ZNFX1, ZRANB3, ZSWIM5

Down-regulated or lower (499):
TUBA1B, MRTFB, SLC35E1, CLTC, GUSB, DCDC2, DYNC1H1, PLXNA4, CHCHD3, MIPOL1, TBL1X, EEF2, RPS29, PSMD12, COX7C, SLC6A6, AMZ1, DCPH1, SACK1H, PRKCA, PI4KA, STK38, PRICKLE2, EPB41, TENM3,
TASOR, RBBP5, RFWD3, MALRD1, PAAF1, TRPM7, CSNK1G1, PPP2R2D, ST8SIA6, GTF3C1, LPCAT1, ILF2, FARS2, ZNRF1, UTP14C, AP3B1, KDM2A, SCAPER, CDC73, ABTB2, ARHGEF9, RNGTT, RBM6, FAM168A, SLC19A2,
DIDO1, CRABP2, NFAT5, ACTR3, PPIG, NHLRC3, AP1M2, PPP4R1, MYBL1, PITPNA, DPYD, GCLM, IGFBP4, PACS1, CRY2, LARS1, RTN3, RELCH, MAP3K1, PIP5K1B, VEZT, CFAP97D1, NCOR1, PRRC2C, RNF13,
BCAS3, PIGX, GAK, PPP2R5E, SENP7, SRPK2, TRMT2B, MIS18BP1, DENND4A, TM9SF4, MYO6, SLCO3A1, ARSG, DNAJA1, CYB561, TBC1D9B, RYK, CLPTM1, ZFHX3, NLK, DDX6, TSPAN15, ERCC6, ULK4, TRPS1,
HOMER2, RBM47, TRAPPC9, NRP1, TUBB, GPATCH8, DNAJC5, DYNC1LI2, EEF1A2, TPD52L1, LLGL2, MUSK, GAPDH, DCUN1D4, TBL1XR1, SGMS1, TRA2A, CEP164, TANC2, PAFAH1B1, SRGAP1, FAM193A, TMTC2, RBM15, PSMD7,
GDNF, GNAI3, SDK1, ESRP1, UBR2, CACNG4, CDCA2, GSE1, HMGB1, GSPT1, PMEPA1, DCP2, RPP38, CLASP1, LATS1, GNGT1, NHSL1, NHS, CCDC57, PAPOLG, CELSR2, DIP2A, TNPO2, EVL, PDSS2,
MAST4, HDGFL3, LMBR1, GOLPH3L, AGAP1, NDFIP1, PARD3, RSF1, ZBTB4, MAP4K3, RAD9A, ANO10, ANKRD13C, KIF13A, CLTA, CTSA, COPE, TANC1, LNX1, TGOLN2, SLC38A12, NUDC, USP32, GMPS, KLHL20,
NECAB1, EPN2, ELAPOR1, DHCR7, UBR1, AKAP8L, GLG1, SMARCA4, CBFA2T2, USP4, MGMT, ZKSCAN1, SYCP2, LIN7A, AMMECR1, GCN1, EXOC6B, GPR160, PUS7, TNPO3, HECTD1, SLC24A3, DLG5, TSEN54, GPR137C,
AKAP13, EPB41L5, TMEM50A, CNKSR3, CCNT1, CCNI, KAZN, HSP90AA1, DTNA, LRP1B, CLASP2, SAMD12, SERINC1, DICER1, MAVS, ADGRL1, AK1, COMT, RBM25, LCORL, USP14, BTBD7, SNX4, ITPRID2, TSC22D1,
STRBP, ZMIZ1, ANKRD26, ZNRF3, THSD4, POLA1, MED13, PGCKA1, RHOBTB3, NEMF, UBAC2, WDPCP, CSE1L, KANK2, GOLGA4, PPHLN1, ACVR1, ALKBH1, CHD3, VGLL4, FGF13, FLNB, STAM2, SATB2, ECE1,
CRYBG1, PCDH7, SPOP, PLXDC2, EPS15L1, DPM1, CTNNA3, DHX9, ELP2, NUDCD3, HNRNPH1, AKNA, KRT18, IRX3, PPM1G, PLCB1, RALY, LIN52, TUBD1, PRKG1, PHB1, ALMS1, SCUBE2, NFIB, VTA1,
TSEN2, DSPP, BMP2K, NUP210, SLC25A2, AP1S1, PDE7A, VPS45, KDM2B, UACA, R3HDM2, XRCC6, SYT1, UBE2E1, TMEM64, EPHA7, MKLN1, KLHL5, VPS72, MRPL1, TOM1L2, EPRS1, BRD4, FAM222B, PGR,
GLB1, CALU, SCAF8, CDYL, RFX3, GRB2, RSRP1, ROCK2, RGS6, SPICE1, FRYL, RNF216, RPL23A, ZNF718, UEVLD, DHX32, HIPK1, SYNE2, ABCA3, IQCK, NR6A1, CA12, SRPK1, MBD5, SUGP2,
BPTF, ANXA2, RPS6, APP, TFRC, CCSER1, SHPRH, PCED1B, MYL6, SMURF2, AFF4, OSBP, HIF1A, PKP2, RPS25, RBM17, MEIS2, PROSER2, YAF2, CPT1A, BMP7, MCM4, XPA, SBNO1, AHCYL1,
SYNCRIP, NELFE, ARID1A, SLC25A16, TCERG1, ALPK1, CELSR1, MACROD2, HSPH1, PREX1, PHF3, LRRFIP2, SPECC1, ISOC1, TMPO, PDCD10, SFSWAP, ATAD2B, PTRH2, MROH1, UBXN7, PATZ1, ANKIB1, MCM3AP, PLEKHA7,
CYP1B1, DSCAM, NDUFS1, PITPNC1, GREB1L, SMURF1, CHPF, CANX, HAX1, TSPAN31, GAB2, STOX2, PPFIBP1, TOR1B, ERMP1, ZNF652, ZNF438, APPBP2, RRP36, MYEF2, KPNB1, PRPF40B, PPP2R3C, SEC11A, PLK2,
DIS3L, ZZEF1, BAG3, ZNF451, ADAMTS19, H4C3, KDM3B, WDFY2, MTA3, HSP90AB1, EP300, PANK2, KIF5B, NAV1, EIF4B, VKORC1L1, USP34, DHDDS, PKM, ATP9A, LMTK3, AGO3, ZHX3, CD46, STXBP1,
PRKCE, ERCC2, STK10, NPEPPS, SIPA1L1, BCAS4, SOD1, GPC6, FITM2, HADHA, CAMKMT, CENPP, NIN, WWC1, MCU, CALCOCO2, PARD6B, ATRAID, FAU, ELOVL5, ERBB4, FKBP8, BTN3A3, TRRAP, LRMDA,
CPSF1, GSK3B, COBLL1, DDX27, ZFR, TUBA1A, CNOT4, DIS3L2, APBB2, WASHC5, MTMR3, MCM6, FGF12, SCD5, NME1, RPL23, GALNT3, ATP13A2, DNAJC7, ANKRD13D, NECTIN2, ITGB4, NQO1, SPG11, NPAS3,
PPP1R13B, B3GAT3, DOCK1, USP9X, PRR12, TNRC18, KCNMA1, ASCC1, OFD1, CUEDC1, CADM1, STC2, TM7SF3, PPP1R21, IGF2R, CCDC47, GNPDA1, ATRNL1, STK24, NCOA2, CHD9, HCFC1, RTN4RL1, DENR

Set: MCF7 SODIUM PHENYLBUTYRATE 100NM 24H
